Organism: Homo sapiens
Source: Enrichr library HDSigDB Human 2021
Set type: gene signatures collected for Huntington's disease research
Resource: https://www.hdinhd.org/

Genes (430):
ABCC5, ABHD4, ABTB1, ACADVL, ACAP3, ACCS, ADA, ADAM15, ADAM22, ADAMTSL4, ADCK5, ADHFE1, ADK, ADORA3, AGAP3, ALDH3B1, ALG3, AMT, AMY1A, AMY1B, AMY1C, AMY2A, AMY2B, ANG, ANKHD1,
ANKHD1-EIF4EBP3, ANO10, AP2M1, APBB3, APOBR, ARHGAP27, ARHGAP30, ARHGAP33, ARHGAP4, ARHGEF11, ARHGEF2, ARHGEF40, ARID3A, ARPC4, ASAH1, ASCL4, ASGR2, ASPSCR1, ATG16L2, ATP13A1, ATP1B1, ATP6V0A1, ATP6V0C, AVPI1, AXL,
B4GALT1, BAG6, BEST1, BMF, BMP2K, BRICD5, BSCL2, C1QTNF6, C5AR1, CACNA2D3, CACNA2D4, CAMK1, CAMK1D, CAMKK2, CAPG, CAPN3, CAT, CBR3, CCS, CD4, CDH23, CDK10, CDK5RAP3, CELF6, CFP,
CHST13, CIDEB, CLEC11A, CLIP2, CLPTM1, CNKSR3, COG1, COG4, COL6A2, COLEC12, COMT, CPSF1, CRTAP, CRYZL1, CSAD, CSTF3, CTSD, CUEDC1, CYTH4, DAGLA, DBP, DCXR, DDAH2, DEF8, DENND1C,
DGCR6, DGCR6L, DHRS9, DIDO1, DNAAF6, DNAJB2, DOK2, DPEP2, DPP7, DYNLRB1, EDA, EEF1AKMT3, EEPD1, EHD4, EIF5A, EIF5AL1, ELF4, EMP1, EVI2B, EXOC3, FAAH, FAM156A, FAM156B, FAM193B, FAM234A,
FAM3A, FCGRT, FES, FHIP1B, FLAD1, FLCN, GAA, GAB3, GABBR1, GALK1, GAS6, GBA2, GDI1, GDPD5, GLB1, GLRA1, GMPPA, GNAI2, GORASP1, GPBAR1, GPR162, GPR35, GPX1, GRN, GSDMA,
GTPBP2, HCST, HECTD3, HEMK1, HEXD, HGS, HK3, HMGCL, HRH1, HSPA1L, ID2, ID3, IDH2, IDH3G, IFFO1, IFI27, IFI27L1, IFI27L2, IGFBP4, IGFLR1, IL10, IRF2BP2, ITGA5, ITSN1, JAML,
JOSD2, JUP, KIF18A, KIFC2, KMT5C, KRT72, LAIR1, LAIR2, LAMTOR4, LDOC1, LGALS1, LGALS2, LGMN, LMNA, LOXL3, LPAR6, LRCH4, LRRC45, LRRC9, LRSAM1, LTB4R, LTBP4, LY86, LYL1, LZTR1,
M1AP, MAD1L1, MAN1B1, MAN2C1, MAP3K3, MAP3K6, MAP4K1, MARCHF2, MARCO, MBD6, MCOLN1, MED25, METRNL, MGAT1, MGLL, MIB2, MICAL1, MOB3A, MSR1, MTX2, MYO1F, MYO7A, MYO9B, NADK, NADSYN1,
NAGK, NAT8, NAT8B, NCF4, NFKBID, NIBAN3, NISCH, NLRP1, NLRP3, NMRAL1, NOD2, NOXA1, NPEPL1, NRBP2, NREP, NRROS, NSMF, NSUN5, NSUN5P2, NUBP1, NUDT14, NUDT16, NUPR1, OLFM1, OLIG1,
OPHN1, OR6F1, ORAI3, OSBPL7, OSGIN1, P2RX1, P3H1, PACS2, PAQR4, PARP10, PARVG, PAX8, PCDHA2, PCED1A, PF4, PF4V1, PFKFB4, PHYKPL, PIEZO1, PIGQ, PILRB, PLA2G15, PLCB2, PLCD1, PLEC,
PLEKHO2, PLXNA3, PNPLA7, POMT1, PPP2R3B, PRLR, PRSS30P, PSAP, PSTPIP1, PTCD1, PTMS, PYCARD, PYGB, RAB24, RAB4B, RASAL1, RASSF4, RASSF7, RBM43, RBP7, RCN3, RELCH, RENBP, RGL2, RGS12,
RHOG, RILP, RIPK3, RNASE1, RNASE4, RNASE6, RNF123, RNF125, RNF166, RNH1, RNPEP, RNPEPL1, RPRML, RPS16, RRBP1, RTN4R, SAMD4A, SCAMP2, SCARB1, SCNM1, SCNN1A, SDS, SELENOO, SERPINB6, SERPINF2,
SF3A2, SFSWAP, SFT2D3, SH2D4B, SH3TC1, SHARPIN, SHFL, SHKBP1, SIGIRR, SLC12A9, SLC16A11, SLC25A19, SLC25A34, SLC26A11, SLC26A6, SLC27A1, SLC27A3, SLC29A3, SLC33A2, SLC37A2, SLC38A7, SLC49A3, SLC67A1, SNAPC2, SNHG11,
SNX24, SNX8, SORBS3, SPATA20, SPATC1L, SPSB3, SSH3, STMN3, STRN4, STX5, STXBP2, SULT1A1, SULT1A2, SULT1A3, SULT1A4, TAB1, TAF10, TAGAP, TAGLN, TBC1D10C, TCF25, TCIRG1, TFPT, TIMM17B, TIMP1,
TMC6, TMC8, TMEM120A, TMEM143, TMEM175, TMEM219, TMEM234, TMEM255B, TMEM80, TMUB2, TNFRSF1B, TNK2, TNNT1, TOM1, TOP3B, TP53I13, TPM2, TPRA1, TREM2, TRIM47, TRIOBP, TRIP6, TRMT1, TRPM4, TSPAN32,
TSPAN4, TST, TTC21A, TTYH2, TUBG2, TUBGCP6, TYK2, UBA7, UCKL1, UCP2, VAV2, VEGFB, VKORC1, VPS28, WASH2P, WASH3P, WASH4P, WASH6P, WASHC1, WDR13, WDR81, YPEL3, ZBTB40, ZBTB48, ZDHHC7,
ZGPAT, ZMYND10, ZNF467, ZNF503, ZYX

Gene set: Genes Up-Regulated In Vehicle Treated PBMCs From Friedreich Ataxia Carriers Vs Controls GSE30933
Study: GSE30933
